Organism: Homo sapiens
Source: Harmonizome dataset LINCS L1000 CMAP Signatures of Differentially Expressed Genes for Small Molecules
Set type: small molecule perturbation
Association: gene-small molecule associations by differential expression of gene following small molecule perturbation
Measurement: gene expression by L1000 assay

Increased expression (79):
1060P11.3 ACP3 AQP3 ATF3 C1orf54 CCN1 CD151 CD9 CDK19 CHI3L1 CHIC2 CLDN3 CLDN4 CX3CL1 CXCL10 CXCL11 DUSP2 DUSP5 EGR1 EGR2 EGR3 EMP1 F2RL1 FOLH1 FOSB
FOSL1 FOSL2 FOXG1 GADD45B GCLC GEM HBEGF HBP1 HCAR3 HILPDA HLA-DQA1 HOXB2 ICAM1 IER3 IGFBP5 IGL JUNB KLF6 KLHL24 LAPTM5 MAFF MAN2A1 MME MT1E MT1F
MT1G MT1X MYC NFIL3 NR4A1 NR4A3 PGGHG PHLDA1 PHLDA2 RGCC RGS1 RGS16 SERPINE1 SFRP1 SINHCAF SLC2A3 SMAD3 SULF1 TACSTD2 TCF4 TGFB2 TGM4 TMEM158 TNFRSF12A TNFSF10
VEGFA YBX3 ZEB1 ZFP36

Decreased expression (84):
GOLGA8A, MFAP5, CCNF, FAM13B, TSPYL5, TFRC, GPX2, CARMIL1, TPSB2, ALDH1A1, PLK1, ASXL2, RSRP1, HSPA1A, HSPA8, KHDC4, SAR1A, LSS, AKR1C2, OLFM1, SPINK1, BRCA1, C1S, SYNE1, QPRT,
SEMA3C, GAS1, TSPAN8, KYNU, DPYSL2, SEC22B, TOB1, MAN1A1, ITM2A, TMEM47, DLK1, HSPA2, PTGER2, OLFML1, FBXO9, SLF2, EIF2AK2, SRC, HEXIM1, TPSAB1, KIF14, RAP2A, C6orf62, AURKA, NR2F2,
ADH1B, RPS11, RPL38, C7, PLXNC1, GCH1, EIF5, PTP4A2, RPIA, AKR1C1, TSPAN13, MKKS, MAP7, TENT5A, SLC39A8, CASP6, ADD3, ACTA2, TCN1, CXCL12, HOXC6, CXCL1, AKR1C3, TMEM97, KIF18B,
SHQ1, IFI44, CIAPIN1, EIF5A, COL16A1, FLRT2, DCN, HLTF, CYBA

Set: BRD-K74690444_-666_HEPG2_6.0_h_10.0_um
